Organism: Homo sapiens
Source: Enrichr library LINCS L1000 Chem Pert
Set type: genes differentially expressed after treatment with a drug or compound
Resource: https://clue.io/

Up-regulated or higher (99):
- ADSS2 (adenylosuccinate synthase 2)
- AGRN (agrin)
- AKAP13 (A-kinase anchoring protein 13)
- AKIRIN2-AS1
- AKR1A1 (aldo-keto reductase family 1 member A1)
- ALDH3B1 (aldehyde dehydrogenase 3 family member B1)
- ALPG (alkaline phosphatase, germ cell)
- APLNR (apelin receptor)
- APOE (apolipoprotein E)
- ARHGEF6 (Rac/Cdc42 guanine nucleotide exchange factor 6)
- ARL4C (ARF like GTPase 4C)
- ASCL1 (achaete-scute family bHLH transcription factor 1)
- ASF1A (anti-silencing function 1A histone chaperone)
- ATXN10 (ataxin 10)
- B4GALT7 (beta-1,4-galactosyltransferase 7)
- B9D2 (B9 domain containing 2)
- BBIP1 (BBSome interacting protein 1)
- BMAL1 (basic helix-loop-helix ARNT like 1)
- BTD (biotinidase)
- CACNA1I (calcium voltage-gated channel subunit alpha1 I)
- CAPN1 (calpain 1)
- CAPN10 (calpain 10)
- CAPN3 (calpain 3)
- CARMIL1 (capping protein regulator and myosin 1 linker 1)
- CCL5 (C-C motif chemokine ligand 5)
- CD40 (CD40 molecule)
- CDC14B (cell division cycle 14B)
- CELF2 (CUGBP Elav-like family member 2)
- CENPN (centromere protein N)
- CHKB (choline kinase beta)
- CHL1 (cell adhesion molecule L1 like)
- CHRNA2 (cholinergic receptor nicotinic alpha 2 subunit)
- CLCNKB (chloride voltage-gated channel Kb)
- CMAS (cytidine monophosphate N-acetylneuraminic acid synthetase)
- COPS7B (COP9 signalosome subunit 7B)
- COPS8 (COP9 signalosome subunit 8)
- COX7A2 (cytochrome c oxidase subunit 7A2)
- COX7B (cytochrome c oxidase subunit 7B)
- DKFZP434A062 (uncharacterized LOC26102)
- DPT (dermatopontin)
- DR1 (down-regulator of transcription 1)
- DYNC1LI2 (dynein cytoplasmic 1 light intermediate chain 2)
- ECE2 (endothelin converting enzyme 2)
- EGOT (eosinophil granule ontogeny transcript)
- EHMT1 (euchromatic histone lysine methyltransferase 1)
- EPS8L1 (EPS8 signaling adaptor L1)
- FUBP1 (far upstream element binding protein 1)
- GAP43 (growth associated protein 43)
- GAPDH (glyceraldehyde-3-phosphate dehydrogenase)
- GBE1 (1,4-alpha-glucan branching enzyme 1)
- GFAP (glial fibrillary acidic protein)
- GNG5 (G protein subunit gamma 5)
- GPRASP3 (G protein-coupled receptor associated sorting protein family member 3)
- GYG2 (glycogenin 2)
- GZMK (granzyme K)
- HACD3 (3-hydroxyacyl-CoA dehydratase 3)
- HBB (hemoglobin subunit beta)
- HHEX (hematopoietically expressed homeobox)
- HSD17B11 (hydroxysteroid 17-beta dehydrogenase 11)
- IGF1R (insulin like growth factor 1 receptor)
- IGHM (immunoglobulin heavy constant mu)
- IMPG1 (interphotoreceptor matrix proteoglycan 1)
- ITGB5 (integrin subunit beta 5)
- KCNA10 (potassium voltage-gated channel subfamily A member 10)
- KCNK5 (potassium two pore domain channel subfamily K member 5)
- KLHDC8A (kelch domain containing 8A)
- KNOP1 (lysine rich nucleolar protein 1)
- KRT10 (keratin 10)
- LARP1 (La ribonucleoprotein 1, translational regulator)
- LBR (lamin B receptor)
- MAGEB2 (MAGE family member B2)
- MAPKBP1 (mitogen-activated protein kinase binding protein 1)
- MARCKS (myristoylated alanine rich protein kinase C substrate)
- MFNG (MFNG O-fucosylpeptide 3-beta-N-acetylglucosaminyltransferase)
- MTCL1 (microtubule crosslinking factor 1)
- NAV2 (neuron navigator 2)
- NR2E3 (nuclear receptor subfamily 2 group E member 3)
- NR3C1 (nuclear receptor subfamily 3 group C member 1)
- NTRK2 (neurotrophic receptor tyrosine kinase 2)
- PGM5 (phosphoglucomutase 5)
- PIGF (phosphatidylinositol glycan anchor biosynthesis class F)
- PLPBP (pyridoxal phosphate binding protein)
- PPP1R14B (protein phosphatase 1 regulatory inhibitor subunit 14B)
- PRR14 (proline rich 14)
- PRR16 (proline rich 16)
- QTGAL (queuosine-tRNA galactosyltransferase)
- RBM6 (RNA binding motif protein 6)
- SLC4A5 (solute carrier family 4 member 5)
- SOX11 (SRY-box transcription factor 11)
- TG (thyroglobulin)
- TGM2 (transglutaminase 2)
- TM4SF1 (transmembrane 4 L six family member 1)
- TMEM230 (transmembrane protein 230)
- TMEM258 (transmembrane protein 258)
- ULK2 (unc-51 like autophagy activating kinase 2)
- ZNF132 (zinc finger protein 132)
- ZNF821 (zinc finger protein 821)
- ZNF83 (zinc finger protein 83)
- ZNF862 (zinc finger protein 862)

Down-regulated or lower (25):
- NOSIP (nitric oxide synthase interacting protein)
- DDX3Y (DEAD-box helicase 3 Y-linked)
- ASGR2 (asialoglycoprotein receptor 2)
- WASHC3 (WASH complex subunit 3)
- ASXL2 (ASXL transcriptional regulator 2)
- ADAMTS8 (ADAM metallopeptidase with thrombospondin type 1 motif 8)
- DPP6 (dipeptidyl peptidase like 6)
- CENPS (centromere protein S)
- ABHD2 (abhydrolase domain containing 2, acylglycerol lipase)
- DNASE1L1 (deoxyribonuclease 1 like 1)
- PCM1 (pericentriolar material 1)
- C1orf35 (chromosome 1 open reading frame 35)
- ANKEF1 (ankyrin repeat and EF-hand domain containing 1)
- CROCC (ciliary rootlet coiled-coil, rootletin)
- CAT (catalase)
- SESN1 (sestrin 1)
- CHST3 (carbohydrate sulfotransferase 3)
- PTPRK (protein tyrosine phosphatase receptor type K)
- ATP2B2 (ATPase plasma membrane Ca2+ transporting 2)
- NUSAP1 (nucleolar and spindle associated protein 1)
- ACAT1 (acetyl-CoA acetyltransferase 1)
- LRP10 (LDL receptor related protein 10)
- RFX5 (regulatory factor X5)
- BGN (biglycan)
- GBP1 (guanylate binding protein 1)

Gene list: CPC013 MCF7 6H-BRD-K45044657-10.0
